Gene set: BRD-K31342827_GF 109203X_A375_6.0_h_10.0_um
Species: Homo sapiens
Database: Harmonizome dataset LINCS L1000 CMAP Signatures of Differentially Expressed Genes for Small Molecules
Set type: small molecule perturbation
Association: gene-small molecule associations by differential expression of gene following small molecule perturbation
Measurement: gene expression by L1000 assay

Increased expression (79):
SCD, ADO, RBP1, TMOD1, MN1, CDKN1A, ACTA1, ANXA6, TPM2, 1060P11.3, STMN2, ASS1, ATP1A1, DES, FHL1, SCG2, GAS1, DDB2, CFB, KAZN, TMEM158, LAMP5, OBSL1, MYBPC1, BMP4,
SCML1, CHI3L1, HEBP1, TNNI1, MXRA7, FAM30A, SCG5, SNCA, DHCR24, PRKCB, FAS, GAL, TNNC1, RPL22, CSRP3, CLU, GLUL, STC2, HES1, MEIS1, CA2, GJA1, KLHL41, RSL1D1, PCP4,
TFRC, SSPN, SLC39A14, GAS6, CP, PDE4DIP, MYL2, CKM, PNMA8A, ZFP36L2, MYH2, RRAGD, TOMM20, INSIG1, NUPR1, PMAIP1, IMPDH2, SLN, CXADR, DPYSL3, ANXA4, MYL1, TTN, NEB, BCAT1,
ATP2A2, DUSP3, NPC2, IL1R2

Decreased expression (75):
- ALDH1A3 (aldehyde dehydrogenase 1 family member A3)
- ANK3 (ankyrin 3)
- AQP3 (aquaporin 3 (Gill blood group))
- ARHGDIB (Rho GDP dissociation inhibitor beta)
- BAG3 (BAG cochaperone 3)
- BNIP3L (BCL2 interacting protein 3 like)
- BPHL (biphenyl hydrolase like)
- BPTF (bromodomain PHD finger transcription factor)
- CCN2 (cellular communication network factor 2)
- CD24 (CD24 molecule)
- CD55 (CD55 molecule (Cromer blood group))
- CDH19 (cadherin 19)
- CDKN2A (cyclin dependent kinase inhibitor 2A)
- CEMIP2 (cell migration inducing hyaluronidase 2)
- CLDN3 (claudin 3)
- COL1A2 (collagen type I alpha 2 chain)
- COL6A3 (collagen type VI alpha 3 chain)
- CSGALNACT1 (chondroitin sulfate N-acetylgalactosaminyltransferase 1)
- CTSC (cathepsin C)
- CYP1B1 (cytochrome P450 family 1 subfamily B member 1)
- DCN (decorin)
- ERBB3 (erb-b2 receptor tyrosine kinase 3)
- ETV1 (ETS variant transcription factor 1)
- EVI2A (ecotropic viral integration site 2A)
- GLRX (glutaredoxin)
- GULP1 (GULP PTB domain containing engulfment adaptor 1)
- HOXB2 (homeobox B2)
- HSPA1A (heat shock protein family A (Hsp70) member 1A)
- IER3 (immediate early response 3)
- IGFBP3 (insulin like growth factor binding protein 3)
- INPP4B (inositol polyphosphate-4-phosphatase type II B)
- ITGA6 (integrin subunit alpha 6)
- JPT1 (Jupiter microtubule associated homolog 1)
- KIF14 (kinesin family member 14)
- KRT15 (keratin 15)
- LAPTM5 (lysosomal protein transmembrane 5)
- LPAR6 (lysophosphatidic acid receptor 6)
- MIA (MIA SH3 domain containing)
- MLLT11 (MLLT11 transcription factor 7 cofactor)
- MME (membrane metalloendopeptidase)
- NEDD4L (NEDD4 like E3 ubiquitin protein ligase)
- NTS (neurotensin)
- PARN (poly(A)-specific ribonuclease)
- PCCB (propionyl-CoA carboxylase subunit beta)
- PCK1 (phosphoenolpyruvate carboxykinase 1)
- PLAUR (plasminogen activator, urokinase receptor)
- PLIN2 (perilipin 2)
- PPARG (peroxisome proliferator activated receptor gamma)
- QPCT (glutaminyl-peptide cyclotransferase)
- RGS1 (regulator of G protein signaling 1)
- RRM2 (ribonucleotide reductase regulatory subunit M2)
- SCGB1A1 (secretoglobin family 1A member 1)
- SCNN1A (sodium channel epithelial 1 subunit alpha)
- SGK1 (serum/glucocorticoid regulated kinase 1)
- SLC16A4 (solute carrier family 16 member 4)
- SLC1A1 (solute carrier family 1 member 1)
- SMAD3 (SMAD family member 3)
- SNX10 (sorting nexin 10)
- SOX10 (SRY-box transcription factor 10)
- SRGN (serglycin)
- SRI (sorcin)
- STMN1 (stathmin 1)
- STX1A (syntaxin 1A)
- TARP (TCR gamma alternate reading frame protein)
- TCF4 (transcription factor 4)
- TCN1 (transcobalamin 1)
- TCTA (T cell leukemia translocation altered)
- TFPI (tissue factor pathway inhibitor)
- THBS1 (thrombospondin 1)
- TIMP3 (TIMP metallopeptidase inhibitor 3)
- TXNRD1 (thioredoxin reductase 1)
- UPK1B (uroplakin 1B)
- VAMP8 (vesicle associated membrane protein 8)
- WDFY3 (WD repeat and FYVE domain containing 3)
- ZIC1 (Zic family zinc finger 1)
